# GSE143319 Pre-PostlbLoss Hs SubcutAdipose

Organism: Homo sapiens
Source: Enrichr library Diabetes Perturbations GEO 2022
Set type: genes differentially expressed in disease samples or models against controls
Resource: https://appyters.maayanlab.cloud/#/Gene_Expression_T2D_Signatures

Up-regulated or higher (173):
AADACL3 ADAM8 ADGRE1 ADGRE3 ADGRG3 AHSP ALAS2 ALDOC AMY1A ANGPTL8 APOBEC3B ARHGDIG ARPP21 ASGR2 B4GALT6 BLK BPIFB2 BRS3 CA1 CAMP CD8B CDHR4 CEACAM3 CEACAM4 CER1
CES1 CLCA2 CMTM2 CMTM5 CNGA4 CNTN6 COL11A1 CSF3R CSTL1 CTAGE15 CXCL5 CXCR1 CXCR2 CYTIP DEFA1 DEFB132 DRD1 EGF EGFL6 ERMN ESM1 ETNPPL FADS1 FADS2 FAM171A2
FCGR3B FGF18 FPR1 FPR2 GAL GATA1 GIMAP1-GIMAP5 GLT1D1 GOLGA8T GPR42 GRIA4 GRIN2B HAL HBA1 HBA2 HBB HBD HBG2 HBM HEMGN HLA-DOB HP HPD HSFX2 IDO1
IFIT1B IGFN1 IL23A ITGA2B JPH2 KCNK15 KEL KHDRBS2 KLF1 KRT1 KRT14 KRT16 KRT23 KRT5 MGAM MGAM2 MMP25 MNDA MOGAT2 MS4A1 MS4A3 MSMP MTUS2 MUC3A MXRA5
MYBPC3 MYH1 MYH2 MYL4 NEIL3 NFE2 NLRP6 NME1-NME2 NPIPA7 NQO1 NRG3 NRGN NT5C1A NUTM2F P2RX6 PAMR1 PANX2 PF4 PHOSPHO1 PIGY PLPPR1 PNLDC1 PPBP PROK2 PTGS2
RAB39B RGS18 S100A12 S100A8 S100A9 SAA1 SAA2 SAA2-SAA4 SAA4 SCD SCG5 SCUBE1 SEL1L2 SELL SERPINA1 SFRP2 SIGLEC5 SIM1 SKA3 SLC22A14 SLC4A1 SLC9C1 SNCA SPOCK3 SPTA1
STC1 STMN2 THBS4 TIGD3 TMEM139 TMEM71 TNFRSF10C TNMD TOP2A TRAT1 TREM1 TREML2 TREML4 TRIM58 TRIM6-TRIM34 TRPC4 TUBA3D TUBB1 VNN2 VSTM2L XK ZNF705G ZSCAN10

Study: GSE143319
